Set: BA-72-YP01_0.01uM
Species: Homo sapiens
Database: Harmonizome dataset NIBR DRUG-seq U2OS MoA Box Gene Expression Profiles
Description: Dose=0.01uM, Methyl 2-[(4-fluorobenzoyl)amino]benzoate, Golgi ARF 1 (ADP-Ribosylation Factor) GTPase activator targeting ARF1 (Novartis, 310557)
Link: https://pubchem.ncbi.nlm.nih.gov/compound/310557
Set type: drug perturbation
Association: gene-drug perturbation associations by differential expression of gene following drug perturbation
Measurement: gene expression by RNA-seq

Increased expression (3):
- SYN3 (synapsin III)
- ZNF221 (zinc finger protein 221)
- TTK (TTK protein kinase)

Decreased expression (54):
TXNL4B, ENO2, KIF3B, BDH1, GORASP2, CIAO3, JARID2, HOXB13, FAM3A, GNAI3, SPECC1L, LIMS1, SYT17, TSC22D4, SLC43A3, THOP1, UBE2G2, TOR1A, SDC2, PRR7, SAFB2, NOP58, BCL9L, NME1-NME2, SCARB1,
LRRC59, COG3, PRICKLE3, NMU, LDLRAP1, TEAD4, EPB41L2, UBXN2A, CLCC1, C1orf159, HMG20B, ATG4D, EMC6, XRCC1, MOGS, GOSR2, MRTO4, PDF, COPRS, PEX14, SLC2A1, MPP2, TXNRD2, CYSTM1, BOK,
DTYMK, NCK2, BOLA1, PPP2CB
